# Lapatinib ditosylate_SW 1088

Organism: Homo sapiens
Source: Harmonizome dataset Tahoe Therapeutics Tahoe 100M Perturbation Atlas
Set type: drug perturbation
Association: gene-drug perturbation associations by differential expression of gene following drug perturbation
Measurement: gene expression by RNA-seq

Lapatinib ditosylate perturbation in SW 1088 cell line (Tahoe Therapeutics)

Increased expression (100):
TGFBI, GAPDH, NDRG1, FAM13A, HLA-B, NAMPT, ARRDC3, IGFBP3, P4HB, ELL2, MT2A, KCNMA1, HYCC1, ERO1A, NRXN3, GBE1, RAB1A, SLC2A1, COL6A3, FTH1, TENT5A, SLC6A6, CALR, POLR2A, SLC2A3,
COL5A1, CADM1, HOOK2, ZSWIM6, ADM, FNDC3B, SLC39A14, AUTS2, TRA2A, LGALS3, BACE2, ZCCHC7, ZNF292, SEC31A, COPA, PTPN14, DSCAM, MMAB, SCFD1, PAG1, DLG1, NOTCH2, HLA-C, PRKRIP1, PGM3,
GNAI3, SHB, LRRFIP1, VEGFA, UBE2D3, ERRFI1, UBC, ZMIZ1, FNIP1, IFRD1, ZC3HAV1, SFPQ, ESYT2, GOLGA4, AKAP9, MBNL2, EPAS1, GFPT1, SMAD3, ATP13A3, RPS12, STC1, EEF2, UBA6, SEC22A,
SOD2, HSP90B1, MARCHF6, MAML2, TPT1, GOLGB1, TMF1, BHLHE40, EEF1A1, TENT2, SF3B1, COG5, AP3B1, MATR3, LAMC1, RABGEF1, MGAT5, EIF2AK3, RND3, CYLD, ALK, PPP1R15A, RYBP, GANAB, RNMT

Decreased expression (100):
TMSB10, FN1, TIMP3, VIM, COL1A2, VCL, F3, PTMA, CXCL8, CALD1, COL1A1, P4HA2, SEPTIN7, SERPINE2, TNS3, PSD3, PRSS23, HMGA2, CDH13, TFPI, TPM4, S100A6, AHNAK, PDE4D, PTPN12,
ASPH, MARCKS, TPM1, SCD, POTEF, ITGA2, ITFG1, SMYD3, TOP2A, DCBLD2, TMEM158, MAP1B, MKLN1, OSMR, CAVIN1, LAMB1, CYP1B1, SEMA3A, TIMP1, KMT2C, ENO1, LOC112694756, TMSB4X, RRBP1, ITGB1,
SLC38A2, ERC2, CTNNA1, PKM, XPO1, RAD51B, SMURF2, GNAS, SMURF1, TAS2R14, NUCKS1, RPLP1, MED13L, EIF4G3, ARPC2, DDX17, CALU, ITGAV, NFE2L2, CAV1, BIRC6, PDE10A, DST, INHBA, COL5A2,
AKAP12, CAPZA1, PALM2AKAP2, ATRX, USP47, ZMYND8, ENO2, RAB31, RPL31, CALM1, RAI14, ITM2B, ANXA2, TUBA1B, ARFGAP3, MAP3K2, TSC22D2, TBL1XR1, BICD1, SRRM2, EVI5, CENPF, RBMS1, RPN2, PAFAH1B1
